Set: Fluvoxamine (maleate)_RPMI-7951
Species: Homo sapiens
Database: Harmonizome dataset Tahoe Therapeutics Tahoe 100M Perturbation Atlas
Description: Fluvoxamine (maleate) perturbation in RPMI-7951 cell line (Tahoe Therapeutics)
Set type: drug perturbation
Association: gene-drug perturbation associations by differential expression of gene following drug perturbation
Measurement: gene expression by RNA-seq

Increased expression (100):
- STC1 (stanniocalcin 1)
- CD44 (CD44 molecule (IN blood group))
- AHNAK (AHNAK nucleoprotein)
- STAT1 (signal transducer and activator of transcription 1)
- COL5A3 (collagen type V alpha 3 chain)
- SMAD3 (SMAD family member 3)
- PALM2AKAP2 (PALM2 and AKAP2 fusion)
- EIF2AK2 (eukaryotic translation initiation factor 2 alpha kinase 2)
- ELL2 (elongation factor for RNA polymerase II 2)
- PARP14 (poly(ADP-ribose) polymerase family member 14)
- ATP13A3 (ATPase 13A3)
- NRIP1 (nuclear receptor interacting protein 1)
- HIF1A (hypoxia inducible factor 1 subunit alpha)
- COL4A1 (collagen type IV alpha 1 chain)
- RSAD2 (radical S-adenosyl methionine domain containing 2)
- IFIT3 (interferon induced protein with tetratricopeptide repeats 3)
- IFIT2 (interferon induced protein with tetratricopeptide repeats 2)
- ANXA2 (annexin A2)
- DCBLD2 (discoidin, CUB and LCCL domain containing 2)
- PDE4D (phosphodiesterase 4D)
- HSPA5 (heat shock protein family A (Hsp70) member 5)
- ITGB1 (integrin subunit beta 1)
- WWTR1 (WW domain containing transcription regulator 1)
- KDM3A (lysine demethylase 3A)
- PLOD2 (procollagen-lysine,2-oxoglutarate 5-dioxygenase 2)
- IQGAP1 (IQ motif containing GTPase activating protein 1)
- KPNA4 (karyopherin subunit alpha 4)
- IFIH1 (interferon induced with helicase C domain 1)
- FMNL2 (formin like 2)
- KIAA1217 (KIAA1217)
- ZNFX1 (zinc finger NFX1-type containing 1)
- SMG1 (SMG1 nonsense mediated mRNA decay associated PI3K related kinase)
- IFI16 (interferon gamma inducible protein 16)
- SVIL (supervillin)
- PDLIM5 (PDZ and LIM domain 5)
- ZNF638 (zinc finger protein 638)
- ZC3HAV1 (zinc finger CCCH-type containing, antiviral 1)
- AFAP1 (actin filament associated protein 1)
- CTSB (cathepsin B)
- TAF1 (TATA-box binding protein associated factor 1)
- HSP90AB1 (heat shock protein 90 alpha family class B member 1)
- CEMIP (cell migration inducing hyaluronidase 1)
- EMP1 (epithelial membrane protein 1)
- TPM1 (tropomyosin 1)
- FNDC3A (fibronectin type III domain containing 3A)
- CSNK1A1 (casein kinase 1 alpha 1)
- TOP1 (DNA topoisomerase I)
- SPOCK1 (SPARC (osteonectin), cwcv and kazal like domains proteoglycan 1)
- MYH9 (myosin heavy chain 9)
- EIF4G2 (eukaryotic translation initiation factor 4 gamma 2)
- MMAB (metabolism of cobalamin associated B)
- PRRC2C (proline rich coiled-coil 2C)
- COL1A1 (collagen type I alpha 1 chain)
- SMOX (spermine oxidase)
- JARID2 (jumonji and AT-rich interaction domain containing 2)
- ZBTB38 (zinc finger and BTB domain containing 38)
- EEF2 (eukaryotic translation elongation factor 2)
- ITGAV (integrin subunit alpha V)
- IFI6 (interferon alpha inducible protein 6)
- MLPH (melanophilin)
- BHLHE40 (basic helix-loop-helix family member e40)
- LTBP1 (latent transforming growth factor beta binding protein 1)
- PHF14 (PHD finger protein 14)
- ABCA1 (ATP binding cassette subfamily A member 1)
- ETS1 (ETS proto-oncogene 1, transcription factor)
- SYNJ2 (synaptojanin 2)
- UTRN (utrophin)
- MACF1 (microtubule actin crosslinking factor 1)
- ARRDC3 (arrestin domain containing 3)
- AXL (AXL receptor tyrosine kinase)
- AKAP12 (A-kinase anchoring protein 12)
- ERRFI1 (ERBB receptor feedback inhibitor 1)
- MED13L (mediator complex subunit 13L)
- TRIM56 (tripartite motif containing 56)
- FHL2 (four and a half LIM domains 2)
- DHX36 (DEAH-box helicase 36)
- HLA-B (major histocompatibility complex, class I, B)
- KLF7 (KLF transcription factor 7)
- DDX3X (DEAD-box helicase 3 X-linked)
- MIB1 (MIB E3 ubiquitin protein ligase 1)
- NT5E (5'-nucleotidase ecto)
- HERC6 (HECT and RLD domain containing E3 ubiquitin protein ligase family member 6)
- NF1 (neurofibromin 1)
- DDX60L (DExD/H-box 60 like)
- PDS5A (PDS5 cohesin associated factor A)
- RNF213 (ring finger protein 213)
- ADAR (adenosine deaminase RNA specific)
- RANBP2 (RAN binding protein 2)
- RBM5 (RNA binding motif protein 5)
- B2M (beta-2-microglobulin)
- CALM2 (calmodulin 2)
- SERINC1 (serine incorporator 1)
- TGFBR1 (transforming growth factor beta receptor 1)
- LYST (lysosomal trafficking regulator)
- CCNY (cyclin Y)
- IFI44 (interferon induced protein 44)
- NAP1L1 (nucleosome assembly protein 1 like 1)
- IFI44L (interferon induced protein 44 like)
- THRAP3 (thyroid hormone receptor associated protein 3)
- HLA-E (major histocompatibility complex, class I, E)

Decreased expression (100):
- PSD3 (pleckstrin and Sec7 domain containing 3)
- NDRG1 (N-myc downstream regulated 1)
- CDH13 (cadherin 13)
- VIM (vimentin)
- GBE1 (1,4-alpha-glucan branching enzyme 1)
- TIMP3 (TIMP metallopeptidase inhibitor 3)
- FNDC3B (fibronectin type III domain containing 3B)
- ZBTB20 (zinc finger and BTB domain containing 20)
- EGR1 (early growth response 1)
- TNS3 (tensin 3)
- IGFBP3 (insulin like growth factor binding protein 3)
- AGAP1 (ArfGAP with GTPase domain, ankyrin repeat and PH domain 1)
- GRB10 (growth factor receptor bound protein 10)
- CXCL8 (C-X-C motif chemokine ligand 8)
- VEGFA (vascular endothelial growth factor A)
- ITPR1 (inositol 1,4,5-trisphosphate receptor type 1)
- GAPDH (glyceraldehyde-3-phosphate dehydrogenase)
- MBD5 (methyl-CpG binding domain protein 5)
- ATXN1 (ataxin 1)
- SLC24A3 (solute carrier family 24 member 3)
- PABPC1 (poly(A) binding protein cytoplasmic 1)
- NAV1 (neuron navigator 1)
- PFKFB4 (6-phosphofructo-2-kinase/fructose-2,6-biphosphatase 4)
- SEC24A (SEC24 homolog A, COPII component)
- UBE2E2 (ubiquitin conjugating enzyme E2 E2)
- COL5A1 (collagen type V alpha 1 chain)
- LPCAT2 (lysophosphatidylcholine acyltransferase 2)
- KCNMA1 (potassium calcium-activated channel subfamily M alpha 1)
- TGFBI (transforming growth factor beta induced)
- SCD (stearoyl-CoA desaturase)
- ZFAND3 (zinc finger AN1-type containing 3)
- LOX (lysyl oxidase)
- RAB7A (RAB7A, member RAS oncogene family)
- PTK2 (protein tyrosine kinase 2)
- RAD51B (RAD51 paralog B)
- MAP4 (microtubule associated protein 4)
- PKM (pyruvate kinase M1/2)
- BBX (BBX high mobility group box domain containing)
- CADM1 (cell adhesion molecule 1)
- PHLDA1 (pleckstrin homology like domain family A member 1)
- ZSWIM6 (zinc finger SWIM-type containing 6)
- P4HB (prolyl 4-hydroxylase subunit beta)
- SRP54 (signal recognition particle 54)
- TMSB10 (thymosin beta 10)
- ZMYND8 (zinc finger MYND-type containing 8)
- IPO9 (importin 9)
- NBEA (neurobeachin)
- CHST11 (carbohydrate sulfotransferase 11)
- DIP2C (DIP2 acetate--CoA ligase C (putative))
- POTEF (POTE ankyrin domain family member F)
- GLS2 (glutaminase 2)
- COL6A1 (collagen type VI alpha 1 chain)
- SEC61A1 (SEC61 translocon subunit alpha 1)
- PTPRM (protein tyrosine phosphatase receptor type M)
- MCTP2 (multiple C2 and transmembrane domain containing 2)
- RAB2A (RAB2A, member RAS oncogene family)
- COL5A2 (collagen type V alpha 2 chain)
- HNRNPA2B1 (heterogeneous nuclear ribonucleoprotein A2/B1)
- BRIP1 (BRCA1 interacting DNA helicase 1)
- SLC38A2 (solute carrier family 38 member 2)
- ROBO1 (roundabout guidance receptor 1)
- KDM4B (lysine demethylase 4B)
- EGFR (epidermal growth factor receptor)
- SNAP25 (synaptosome associated protein 25)
- ARHGAP24 (Rho GTPase activating protein 24)
- SMC4 (structural maintenance of chromosomes 4)
- ZMIZ1 (zinc finger MIZ-type containing 1)
- RAI14 (retinoic acid induced 14)
- SLIT2 (slit guidance ligand 2)
- TMEM178B (transmembrane protein 178B)
- TTYH3 (tweety family member 3)
- FTL (ferritin light chain)
- NHS (NHS actin remodeling regulator)
- DENND1A (DENN domain containing 1A)
- BCAT1 (branched chain amino acid transaminase 1)
- GLIS3 (GLIS family zinc finger 3)
- TBC1D23 (TBC1 domain family member 23)
- FNIP1 (folliculin interacting protein 1)
- DDR2 (discoidin domain receptor tyrosine kinase 2)
- ITCH (itchy E3 ubiquitin protein ligase)
- MT2A (metallothionein 2A)
- MMP12 (matrix metallopeptidase 12)
- FOXN3 (forkhead box N3)
- PFN1 (profilin 1)
- GNB1 (G protein subunit beta 1)
- ADAM12 (ADAM metallopeptidase domain 12)
- RALY (RALY heterogeneous nuclear ribonucleoprotein)
- NCAM1 (neural cell adhesion molecule 1)
- IQCJ-SCHIP1 (IQCJ-SCHIP1 readthrough)
- BRWD1 (bromodomain and WD repeat domain containing 1)
- SON (SON DNA and RNA binding protein)
- KMT2C (lysine methyltransferase 2C)
- SHC3 (SHC adaptor protein 3)
- OXR1 (oxidation resistance 1)
- LOC112694756 (uncharaterized LOC112694756)
- SNTB1 (syntrophin beta 1)
- RTN4 (reticulon 4)
- FER (FER tyrosine kinase)
- KDM4C (lysine demethylase 4C)
- TIMP1 (TIMP metallopeptidase inhibitor 1)
